Bcl6 KO mouse GSE40493 sample 2772
Mus musculus, Enrichr library Gene Perturbations from GEO

Study: GSE40493
Set type: genes differentially expressed after knockdown, knockout, mutation or overexpression of the named gene
Resource: http://www.ncbi.nlm.nih.gov/geo/

Up-regulated or higher (471):
2610034B04Rik, 4933416I08Rik, Aamdc, Acadl, Acot7, Acsbg1, Adap1, Ahr, Alcam, Ammecr1, Anp32e, Antxr2, Anxa4, Apobec3, Arhgap11a, Arhgap31, Arhgef6, Arl5a, Arln, Arpp19, Dok1, Asah1, Asb12, Asb2, Asf1b,
Asns, Atf6, Atp2b4, Atp6v0d2, Atxn1, AW112010, Axl, B4galnt4, Batf, Baz1a, Bcap29, Bcap31, Bmp15, Bmp2k, Bmpr1a, Bub1, Bub1b, Ca5b, Calcrl, Camk2g, Capg, Capn2, Casp1, Casp3, Casp7,
Ccl3, Ccna2, Ccnb2, Ccne2, Ccnf, Ccr2, Ccr3, Ccr5, Ccr8, Cd200r1l, Cd44, Cd48, Cd63, Cd74, Cdca2, Cdk1, Cdk5, Cdk6, Cdkn2c, Cebpb, Cenpc1, Cenpe, Cenpi, Cep112, Cep192,
Cers4, Cetn2, Chic1, Chordc1, Chsy1, Cibar1, Cip2a, Cish, Cks2, Clcn3, Clcn5, Cldn25, Ccr4, Cpm, Cpox, Cpt1a, Crip1, Csf1, Cst3, Cst7, Ctla2a, Ctsb, Ctsh, Ctsz, Cxcl3,
Cxcr3, Cxcr6, Cyba, Cyfip1, Cyp20a1, Cyp51, Cysltr2, D16Ertd472e, Dapp1, Depdc1a, Derl2, Dgat1, Dhfr, Dhrs7, Diaph3, Dlgap5, Dnajb13, Dnajc1, Dstn, Dtl, Dusp4, Dusp5, Ebi3, Ebp, Ect2,
Egln3, Ehd4, Ei24, Eif2ak2, Eloa, Emp3, Entpd1, Eola1, Epcam, Erbb3, Ermn, Ermp1, Esyt1, Etaa1, Etv6, Exoc3, F2r, Fam110a, Fem1c, Fgf16, Fgl2, Fignl1, Fkbp5, Flnb, Frmd5,
Fuca2, G530011O06Rik, Gadd45b, Galnt1, Gas2l3, Gata3, Gbp11, Gbp2, Gbp3, Gbp5, Gbp7, Gbp8, Rgs16, Gem, Ggta1, Gimap7, Glod5, Glrx, Gm12250, Gm2a, Gm9, GMCL1L, Gmds, Gna15, Golm1,
Got1, Gpr15, Gpr65, Gtpbp8, Gsr, Gvin-ps3, Gvin-ps6, Gvin1, Gvin2, Gzmb, H1f0, H1f5, H2-Ab1, H2ac15, H2ac4, H2az1, H2bc13, H2bc14, H2bc23, H2bc3, H2bc7, H3c10, H3c11, H3c14, H3c15,
H3c2, H3c3, H3c6, H3c8, H4c11, H4c2, H4c3, H4c4, H4c6, H4c9, Hacd3, Hadh, Havcr2, Hba-a1, Hbb-b1, Hbb-bt, Hells, Hint1, Hip1, Hipk2, Hmgn5, Hmmr, Cpd, Hprt1, Hspa13,
Icos, Id2, Idi1, Idi2, Ier3, Iigp1b, Iigp1c, Il10, Il18rap, Il1r2, Il1rl1, Il2ra, Il7r, Impa2, Incenp, Ints4, Irf1, Irf8, Irgm1, Irgm2, Itgae, Itgb7, Itm2c, Jkamp, Kctd9,
Kdm5c, Kdm6a, Kif11, Kif15, Kif23, Kif2c, Klrg1, Kpna2, Lamc1, Lamp2, Lgals1, Lgals3, Lgals3bp, Lgmn, Lig1, Lilrb4a, Lmbrd2, Lmnb1, Lpar6, Lpcat3, Lrba, Lrrfip2, Lxn, Ly6a, Ly96,
Lyn, M6pr-ps, Mad2l1, Maf, Magea14, Mageb4, Maged1, Map2k3, Mapkapk2, Mapkapk3, Mapre2, Mastl, Mbtps2, Mcm3, Mcub, Mdh1, Med30, Mir21a, Mir24-1, Mir27b, Mir465c-1, Mir690, Mis18bp1, Mki67, Mlkl,
Mrpl18, Mt1, Mtmr9, Mydgf, Nmi, Myo1f, Myo1g, Myo5a, N4bp1, Nab1, Nabp1, Ncapg, Ncapg2, Ncaph, Ncf4, Nckap1, Ncmap, Ndufa1, Neb, Nfil3, Niban1, Npc1, Nqo1, Nrp1, Nsdhl,
Nsmaf, Nudcd2, Nuf2, Osbpl3, Padi2, Pals2, Pclaf, Pcyt1a, Pdia4, Pdk3, Penk, Pglyrp1, Phc3, Plac8, Plin2, Plk1, Plk3, Pnp, Poglut2, Pola1, Pon3, Pparg, Ppil1, Praf2, Pramel3a,
Prdm1, Prdx1, Prdx4, Prim1, Prim2, Prnp, Pros1, Prr13, Psat1, Psen2, Psmb2, Psme2, Psme2b, Ptger4, Ptpn13, Rab11a, Rab19, Rab27a, Racgap1, Rbbp8, Rcbtb2, Rfc4, Rgs1, Rhox2b, Rhox2c,
Rhox4d, Rilpl2, Ripk3, Rln3, Rnasel, Rnpep, Rora, Rpa3, Rrm1, Rrm2, Ryk, S100a10, S100a11, S100a4, S100a6, Samsn1, Samt1, Sc5d, Scd2, Scpep1, Sdhb, Sdhd, Sec11c, Septin2, Serpinb6a,
Serpinb9, Sgo1, Sh3bgrl, Shcbp1, Slc15a3, Slc16a6, Slc25a19, Slc31a1, Slc39a4, Slc43a3, Slc66a3, Smc2, Snx9, Socs2, Ssr4, Ssxb10, Ssxb13, Ssxb5, Ssxb6, Ssxb8, Ssxb9, St8sia4, Stap1, Stat1, Stil,
Stx11, Syt11, Taf9b, Tagln2, Tank, Tbc1d8b, Tceal9, Tent5a, Tex30, Tfam, Tgtp1, Tigit, Timcc, Tipin, Tmbim1, Tmem126a, Tmem128, Tmem154, Tmem33, Tmx1, Tnfrsf1b, Tnfsf10, Top2a, Tpx2, Trappc2,
Trim30d, Trip13, Tspan31, Ttc39c, Tubb6, Uba6, Ubash3b, Ube2a, Ugp2, Utf1, Vamp7, Vim, Vps54, Xlr5a, Xpnpep2, Rad51, Ykt6, Zcchc18, Zdhhc2, Zdhhc23, Zfp617

Down-regulated or lower (129):
1700091H14Rik Adamts6 AF357355 Aff3 AI504432 Arhgap20 Arhgef3 Atp1b1 Bach2 Ccr7 Cd9 Ces1b Clec2i Cyria D130062J21Rik Ddx3y Defa37 Dgka Dusp10 Eif2s3y Eno3 Ephx1 Evl Foxp1 Frmd6
Gm10375 Gpr83 Gramd1a Gramd1b Gucy1a1 H2-Ob Hdac7 Hdac9 Hmga1 Ift80 Igf1r Ikzf1 Il6ra Il6st Inpp5f Ipcef1 Irf4 Itk Itm2a Kcne4 Kdm5d Krtap17-1 Krtap5-2 Lef1 Lmo4
Lrig1 Malat1 Matn2 Mir181b-1 Mir207 Mir339 Mir667 Mir680-2 Mir680-3 Mir697 Ms4a4b Ms4a6b Ms4a6c Ndrg3 Nsg2 Ntn4 Nxpe3 Or14j10 Id3 Or2j3 Or4c117 Or5d44 Or6c8 Or8k38 Parp8
Patj Pde7a Pik3ip1 Pip4k2a Potefam3a Pramel39-ps Qser1 Rab3ip Rassf2 Rbmy Rgs2 Rn18s Rn28s1 Rnf167 Rprl2 Satb1 Sell Sh3bp2 Sidt1 Slc28a2 Slc29a1 Slc35d1 Smc6 Snord115 Sp140
Speer4d Speer8-ps1 Spry1 Sry Ssbp2 St6gal1 St8sia1 St8sia6 Tbc1d4 Tcf7 Tmem131l Tnfrsf26 Ttc28 Ttc3 Tubb2a Tubb2a-ps2 Tubb2b Uba1y Ugcg Uty Vmn1r114 Vmn1r132 Vmn1r149 Vmn1r155 Vmn1r213
Vmn2r34 Vmn2r42 Vmn2r43 Zfp998
